# CPC019 MCF7 6H-BRD-K58191509-10.0

Organism: Homo sapiens
Source: Enrichr library LINCS L1000 Chem Pert
Set type: genes differentially expressed after treatment with a drug or compound
Resource: https://clue.io/

Up-regulated or higher (25):
- COPS7B (COP9 signalosome subunit 7B)
- SKIC2 (SKI2 subunit of superkiller complex)
- EI24 (EI24 autophagy associated transmembrane protein)
- TRIM13 (tripartite motif containing 13)
- ZNF83 (zinc finger protein 83)
- KIRREL1 (kirre like nephrin family adhesion molecule 1)
- ESR1 (estrogen receptor 1)
- ACTL7A (actin like 7A)
- ADH5 (alcohol dehydrogenase 5 (class III), chi polypeptide)
- EPOR (erythropoietin receptor)
- JADE2 (jade family PHD finger 2)
- SLC27A3 (solute carrier family 27 member 3)
- TBPL1 (TATA-box binding protein like 1)
- FZR1 (fizzy and cell division cycle 20 related 1)
- ZNF148 (zinc finger protein 148)
- IGF1R (insulin like growth factor 1 receptor)
- ITGA4 (integrin subunit alpha 4)
- FPGS (folylpolyglutamate synthase)
- DKFZP434A062 (uncharacterized LOC26102)
- CREB1 (cAMP responsive element binding protein 1)
- ASRGL1 (asparaginase and isoaspartyl peptidase 1)
- AMOT (angiomotin)
- BTF3P11 (basic transcription factor 3 pseudogene 11)
- GGCX (gamma-glutamyl carboxylase)
- CDKN1B (cyclin dependent kinase inhibitor 1B)

Down-regulated or lower (42):
HNRNPAB, PPID, IDE, RFC5, SH3BP5, CCL5, ATRX, EHMT1, CABIN1, GYPA, GAS2, TRIB3, DNAI2, XPO7, NUDT21, TAOK2, FPR2, ZNF329, VIPAS39, CCL17, BABAM2, ARHGAP28, CGGBP1, IPO9, ANXA11,
KCNMA1, EPB41L2, ACTL8, ARHGAP25, PLOD3, AAGAB, GABRA6, AKR1B1, CAPZA2, EYA2, OLFML2B, NMT1, PLEKHH3, AP1M2, ACTL7B, ERAP1, CRB1
